Silenced gene: TOMM40L
Species: Homo sapiens
Database: CM4AI KOLF21J CRISPRi Gene Perturbation Atlas, Harmonizome

Up-regulated genes (225):
AANAT, ABCD2, ADGRE3, ADRB3, ALPK2, ANKRD33, APOF, ARAP3, ARHGDIG, ARMC1, ARSH, ATXN7L2, AVPR1A, B3GNT8, BARHL1, BOLA2, BTNL2, C1QBP, C8orf58, CASP4, CATSPERH, CBL, CBX8, CCN5, CCNA2,
CCR9, CD68, CD8A, CD8B, CDK5R2, CFAP157, CFAP276, CFAP74, CHRM4, CHRNA10, CIAO1, CIMIP4, COX6A2, COX7A1, CRYM, CSK, CXCL13, CYP19A1, CYP2D6, DCAF8, DEFB109B, DNASE2B, DPH1, DPY19L2, DRD3,
DRICH1, DYNLT2B, EDF1, EFCAB9, ELK4, EMX2, ERAS, ERICH4, F2RL3, FAM107B, FAM3D, FASTK, FATE1, FBXO40, FECH, FGF23, FGR, FNDC7, FOXA1, FZD1, GABRR1, GAD2, GAS2L2, GBP2, GDF10,
GDF6, GH1, GIPC3, GJA4, GMFG, GOLGA8M, GP1BB, GPR21, GPR22, GPR83, GPRC6A, GPT, GREM1, GRIA2, GRXCR2, GTSF1, GULP1, H3C7, H4C13, H4C14, HELLS, HEPN1, HES7, ICAM4, IFT38,
IGF2BP3, IL17B, KBTBD7, KCNJ15, KCNK4, KCTD13, KLHL31, KLRG1, KRTAP10-7, LCN12, LKAAEAR1, LPA, LRRC73, LTA, LUC7L2, LY6L, LYLDT1, MARCHF7, MCOLN3, ME3, MEIG1, MIA, MRC1, MRPS18A, MSX1,
MT1HL1, NAALAD2, NFAM1, NHLRC4, NPFFR1, NPLOC4, NRSN2, NUDT14, NXPH3, NYX, OLIG2, OR52N5, OR56A4, OSGIN1, OSR2, OTUB1, OVCH1, OVOL3, P2RY6, PAM16, PATE4, PAX8, PCDHA13, PCDHB11, PCDHGA12,
PCDHGA4, PDSS2, PENK, PGAP2, PLPP1, PODN, POLR3K, POU4F1, PRDM11, PRDM16, R3HCC1L, RAB5C, RBM5, RFX1, RFX5, RILP, RNF222, RSPH4A, SAMD5, SCGN, SFTPB, SHCBP1L, SLC22A11, SLC25A34, SLC35A2,
SLC35D3, SLC38A3, SLC4A1, SLC4A10, SMAD9, SMARCAL1, SMIM38, SMTNL1, SPAG8, SPDYE4, SPDYE6, SPDYE9, SPHKAP, SRGN, TAF9B, TBC1D3I, TBX21, TEX52, TGM6, THEM6, TIMM8A, TK1, TM4SF20, TMEM88, TMIGD2,
TNFRSF10A, TNPO1, TPTE2, TRIM31, TRPM8, TSLIG2, TTLL8, TXNDC2, U2AF1L4, VAV1, VIT, VSIR, WDR54, WFDC6, WLS, WNK1, XAF1, YRDC, ZBTB7A, ZMYND12, ZNF177, ZNF614, ZNF652, ZNF705G, ZNF804A
